Set: ADORA2B knockdown 96h HCC515
Species: Homo sapiens
Database: Enrichr library L1000 Kinase and GPCR Perturbations
Set type: genes differentially expressed after knockdown, knockout, mutation or overexpression of the named gene
Resource: https://clue.io/

Up-regulated or higher (300):
RPS17, TAF4, PSG3, SNRPD3, TNS4, ASMT, STX17, HIRIP3, TBX4, DUX4L8, PDHA1, LOC282997, THAP12, PVT1, RELA, BCL2L2, RGL2, CEP104, TAF1D, GLP2R, LRP6, OR7A17, CARD8, MAP3K19, XAF1,
CAV1, PANK3, CDH9, TADA3, ZC3H3, SLC25A13, APEX1, TEF, ADAM2, DAPK2, PCDHGA3, GREM2, HRAS, DKFZP434C153, LOC399491, CYP2A7P1, G3BP1, TRIM17, CCN4, RALBP1, RXYLT1, GCM1, BET1, TP73, ZNF675,
FAM90A1, POLRMT, PSORS1C2, BMP10, FGF21, SNTG2, C2orf68, S1PR1, PRLH, NHERF2, PIK3C2G, POLR2G, ST6GALNAC2, ZIM2, SLC5A4, KCNH2, GATA4, PRAMEF10, GPR173, SPTBN4, COL3A1, CABIN1, IARS2, ADGB, MEP1B,
KIF24, KCNJ9, GRHL2, SLC27A3, BIN2, RUNX1, DIPK2B, FCGR1A, TRPM1, CARD10, H2BC17, RORB, GRP, PPP1R10, GSTM4, ATP5F1C, PBX1, BOK, SMYD2, KCNC4, PSME1, OLAH, FSHR, SYCE1L, BTBD7,
GLP1R, COLQ, CDK12, MVK, BTF3P11, KCNQ4, PRELP, MRPS18C, CEP63, MADD, RNF5, ARL4D, TH, BPY2, NEK2, SNRNP25, MAP3K6, H3C11, TBX1, ZNF556, LUZP4, GRAP2, ADAM5, PDE12, CFAP410,
LOC647070, HAUS2, LOC100505960, GRTP1, ZSCAN2, RBP3, FMO6P, PCCB, KLK3, GTSE1, PP14571, TRPC3, GIPR, LRP4, FCGR1BP, CFAP74, CDK6, KSR1, MTMR7, RERE, AKAP4, UBFD1, CNOT6, PLA2G2E, MADCAM1,
ZNF767P, CTNNA1, KRT19P2, SLC16A10, IGF2-AS, DLEC1, HCRTR1, PRKG2, ZNF197, INSIG1, MRPS14, IL3, KRT5, ADAM22, PURG, ZNF500, FJX1, CCDC28B, HUWE1, P2RX3, MUSK, NEU2, ATXN2, SHCBP1L, FLT3LG,
BMP5, TMEM43, MELK, ST8SIA3, PTTG2, FAM182B, REXO4, PCYT2, USP49, GNGT1, ADIPOR2, ST13, GRK1, TXN, OVGP1, HSPB7, FSD1, TAB1, SIL1, ZNF419, DUX1, DHRS7, GPR50, HIF3A, BCAM,
PRR4, LOC100130741, SLIT1, CCDC7, NLGN4X, SPIDR, MOSPD3, COX7A2L, DRAM1, GTPBP10, DNAL4, GFUS, GJB3, SOX15, ACAD10, KIAA1654, TIMM50, NTRK3, NBR2, HIKESHI, FGF3, LOC155060, LOC79015, CXCL5, LMO4,
PCNX2, DMP1, METTL25B, EXOC2, SELENOF, AIF1, GH2, PPIAL4A, PAX3, GLRA3, APOBEC3F, LDLR, KDM4D, HOXD12, BLZF1, DNAH9, SHMT2, KLF10, WDTC1, SIGMAR1, RAPGEF1, GZMK, BIRC5, IL36A, LOC100287590,
GHRHR, H4C7, EEF1AKMT2, ZNF343, MYH7, TNP2, LLPH, PCDHB17P, MORC1, ROPN1B, ITGA5, PPIEL, FAM106A, IGHV5-78, GBX1, OPRM1, HLA-E, CDKL5, SGF29, PKD2L2, LYL1, CLOCK, IL36R, TCHH, MYG1,
LINC00597, DNAI4, OR1F1, TAAR5, HS3ST1, GDF2, XRCC3, GREB1L, CEMP1, MFSD11, NR2F6, TTC22, HROB, RPL3, FAM50B, TRAF1, CYSLTR1, CAVIN2, DVL2, HS6ST1, NTNG1, OTOR, C2orf72, SEPTIN2, ANKEF1

Down-regulated or lower (300):
KIAA0930, NFX1, PHLPP1, RPP30, ZDHHC17, FAM120C, ITGA9, C1orf21, C1orf50, SLC4A7, ZFHX4, ZNF512B, SPEF1, IMPG2, KCTD5, ARCN1, GUCY2C, SPTBN1, NNMT, PPM1G, APOC3, YAF2, TMEM51, BPTF, BORCS8,
UBAP2L, FNBP4, TPP1, ZC4H2, PSMA7, CP, SLC6A12, MPRIP, MYCT1, MPP2, VSIG10, RPS15A, MAP7D1, EML1, CCDC15, CLN6, DNAJC17, HSD17B4, OGFOD1, NDUFB3, RNF10, CACNA1S, GGA1, IDH3G, PLEK2,
HLF, H2AC17, LINS1, BCAP29, ZFP36L1, CROCCP2, EOLA1, BMP2, AGXT, VPS33B, NOL6, SLC35F6, BCAS2, HGD, ADAMTS13, PKD1, RBMS2, G6PC2, CAV3, PPP3R1, HMGXB3, STAG1, PROZ, LRP10, C10orf88,
ANGPT4, H2BC15, TOP1, MAP3K12, BMP6, SGK2, CCNT1, CIDEA, PFDN6, GOLGA6A, MICU1, PLK3, PPARG, SNX29, DCLRE1B, GON4L, SYCP2, RPL37, MPPE1, GPHN, WWP1, SLC25A32, STXBP6, PRPF4, TMEM127,
ADAM12, ZBED5, ANXA2P2, USP46, SH3BP1, SUN1, ZNF268, GORASP1, CENPT, BFSP2, MTMR10, APPBP2, CD68, VPS9D1, LARP7, RPL9, BCO1, STX18, RECK, SF3B1, CSTF2T, ICOSLG, LRRFIP2, ATG14, NT5E,
KLHL18, ATP6V1H, NUP214, TOP3B, PCBP2, FAM20B, ZNF592, COX17, RGSL1, IL17RC, SOCS5, YIPF6, SPTB, GPRASP1, CDX1, TBC1D19, PAPPA2, AOX1, SLC6A6, NUS1P3, CEACAM5, COX10, DMXL2, TIMM8A, FAM30A,
SPR, PCDHB1, STAM2, JAG2, RUNDC3A, CPD, CNTNAP3B, PARM1, HEMK2, NFYC, EPB41L1, LINC00328, DCTN5, SEMA4F, MEX3C, KIAA0894, POLDIP2, CILK1, HCFC1R1, TBC1D16, LINC01565, COPA, PISD, CYP20A1, ACADS,
TMED7, TNPO3, UIMC1, CSE1L, CUBN, GSTO1, GRIN2C, JMJD1C, VOPP1, SPP1, HYDIN, RAB5A, DLC1, MSN, RHEB, SCG2, ABHD17A, NME3, CDC34, PALMD, MCM3AP, RNF7, IGSF3, KPNA5, CCDC69,
OXR1, TMLHE, AP3B1, MTA1, PUM3, GET3, FASTK, SRRM1, UPF3A, LMNB1, RPS7, KIAA0319L, APC, TBL2, ZCCHC10, TDP2, GDI2, KCNJ14, PHKA1, SLC38A1, RIOK2, IFNAR2, SIRAL2, MYO9A, TSPAN3,
SULT1E1, PPM1H, SETD6, CACNA2D3, CHD9, SAE1, ATP5PB, GNL3L, CS, CCDC87, SBNO2, TMEM209, SLC49A3, LRP1, ATP8B1, NFAT5, GDF11, PBX2, EMCN, PFKFB3, DNAJC16, RPS27, SKAP1, CD69, MKS1,
CAPRIN1, AGRN, COPS4, ZC3H14, PRPF18, ASAP3, SCLY, SLC30A10, ABCB11, ASAP2, CNPPD1, ABHD6, NUDT13, CD3D, AP3D1, ADH6, PLPP3, SEC14L5, UBE2O, CCNB1IP1, SLC5A7, PITPNC1, FUBP3, CUL4B, MREG,
PABPN1, CNR1, RPL18, ANKMY1, F2RL3, DNAJC3, PPP1R13L, PPP1R3C, EIF2S2, OSBPL3, PSMB10, PDE8A, IRF2, WDR55, GYPE, MYH7B, MTMR1, KCTD9, SRPRB, BCAN, PGM5, ZNF280A, PPP1R11, ZNF611, NID2
